Set: 28d LS
Species: Rattus norvegicus
Database: Enrichr library TG GATES 2020
Set type: genes differentially expressed in rat or human cells and tissues after a compound
Resource: https://toxico.nibiohn.go.jp/english/

Genes (1071):
Rab13, Pcyox1, Tkt, Comp, Elapor1, Adprm, Ankrd44, Aldh18a1, Adamts7, Ugcg, Tax1bp3, Faap20, Acox3, Nectin3, Ctnna1, Arf6, Pter, Anapc2, Naglu, Acot9, Epb41l2, Slc25a24, Thrsp, Trim32, Nt5e,
Pex11a, Cd47, Wee1, C2cd2, Vsig10l, Tmem86a, Cyp2d4, Sbk1, Lmna, Tent5c, Cab39, Slc6a9, Jun, Tom1l2, Ccdc43, Dusp7, Cyb561, Cinp, Cacul1, Mtmr11, Tmed3, Slc44a1, Ppia, Serpina7, RPL31-PS25,
Rhoc, Slc22a25, Synj2, Cxcl1, Mafk, Epn2, Fkbp4, Atp1b1, Amacr, Lonp2, Akr1e2, Rph3al, Socs5, Ccl9, Fabp2, Aig1, Snrpd3, Stat3, Adgrf1, Ninj1, Rras, Sh3bgr, Rcan2, Samd4b, S100a6,
Smad7, Mindy2, LOC100912151, Aqp7, Glipr1, Tspyl4, Inpp1, Phgdh, Slc35e3, Tbc1d2, Ccdc34, Slc41a2, Ca1, Creb3, Hmgn3, Plxnb1, Aldh1a1, Eif1ax, Gpt, Ica1, Rtl6, Chst12, Cyb5b, B3galnt1, Fnta,
Tmem120a, Pabpc4, Eogt, Clu, Pias3, Nhej1, Zbtb22, Cyp3a18, Usp6nl, Phc2, Tusc3, Sack1h, Zfp688, Eif4ebp1, Fsd1l, Utp20, St8sia1, Ptgfrn, Ets2, Bspry, Tor2a, Cttn, Prnp, Irak3, TCPM1,
App, Klf6, Gss, Eps15, Ca5a, Clec4a3, Gnptab, Rdh7, Spon2, Pdlim7, Ppp1r2, Pawr, Dact2, Elf1, Cped1, Relb, Acer2, Slc22a7, Mpzl2, Inhba, Acsm2, Zfyve27, Dpy19l3, Tmem127, Nol3,
Acox2, Slc6a8, Gpt2, Rgs2, Insig1, Magi3, Sestd1, Spryd3, Nek7, Gusb, Dtl, Asah1, Arhgap20l1, Ddhd2, Cyp2u1, Angptl3, Zfp367, Lrtm2, Cox17, Kcnk5, Mbd2, Pard6b, Mnat1, Acot12, Nedd9,
Fkbp5, Paqr9, Fabp4, Gzma, Akr1c1, Slc29a1, Alcam, Nab1, Lrp3, Adgrg2, Cbfb, Ifi27l2a, Fabp7, Aacs, Tnip1, Timp1, R3hdm2, Rassf10, Pradc1, Eif6, Tacc2, Fabp1, Igfbp7, Arln, Gng12,
Lgmn, Abcb1a, Cavin2, Mccc1, Gnai2, Arl11, Ccl26, Rragc, Tpbg, Cux2, Klf11, Kifc2, Rbbp8, Slc20a1, Gstp3, Incenp, Acbd6, Tubb6, Nrg1, Dennd2a, Rgs5, Fmo5, Acer3, LOC100912469, Lurap1l,
Ctps2, Mlh1, Ablim1, Slc39a14, Igfbp1, Arhgdia, Wwc3, Pln, Mrpl52, Pop1, Map3k20, Traf3, Trip6, Atp8a1, Ppp2cb, Abcg1, Bdh1, Rabgef1, Rpp38, Egln3, Zfyve16, Dusp5, Cct8, Nhsl3, Ikbkb,
Cited2, Psen2, Spg7, Fxr1, Tpm3, Tgm1, Otud1, Chmp4c, Trak2, Clic1, B3gnt2, Cdkn1c, Mmp24, Dpp4, Mro, Heph, Stap2, Itgax, Antxr2, Casp3, Cxadr, Pla1a, Tns3, Ywhah, Cpsf6,
S1pr2, Chpf, Timcc, Glrx3, Abcg5, Wwc2, Zfp36l2, Nutf2, Cd83, Adra1d, Dab1, Slc22a8, Cldn3, Flot2, S1pr1, Ifitm3, Cyp2a2, Tmem106a, Ankrd46, C8h11orf52, Gnai3, Plekha6, Dctn1, Fhip2a, Ier5,
Capn2, Myadm, Slc10a1, Arsb, Hlcs, Cdkn1a, Echdc1, Clec7a, Anxa2, Armcx3, Ncdn, Thoc5, Ubtd2, Rnaseh2a, Elk4, Spin2b, Rdh10, DYNLT1A, IGF1SL2, Clpx, Sh3bp4, Tmem98, Pelo, Kat2b, Atl3,
Otud7b, Ppp1r15a, Ncald, Wdfy3, Nap1l1, Cds1, Cdc50b, Hpgd, Arrdc1, Pcgf5, Cblb, Hspb8, Tirap, Sult2a6, Mreg, Ptpro, Csgalnact1, Cdadc1, Ppp2r1b, Tmod1, Slc22a23, Lox, Adamtsl4, Ndrg2, Pdcl3,
Anxa7, Kcnj8, Unc5cl, Bcl10, Atf3, Rem2, Sdr42e1, Lsr, Hagh, Rps6ka3, C10h17orf58, Erap1, Ptbp3, Ctla2a, Tpd52, Dhrs4, Ctr9, Sirpa, Prickle2, Sun1, Ralb, Baz1a, Cdkn2c, Rnase1l2, Zfp655,
Rcbtb2, Tsx, Lrp2, Sdf2l1, ZMIZ1OS1, Ddx54, Sod3, Acp3, Nupr1, Tpm4, Zbtb4, Synpo, Slc25a13, Hsd17b10, Ccdc180, Crot, Manba, Them7, Dao, Pcsk9, Dlgap1, Actr2, Zpr1, Cyp3a9, Mboat1,
Cr1l, Cyria, Itgb1, Cxcl16, Cers6, Card10, Gsta3, Zfp770, Apaf1, Gas6, Tp53inp2, Myl12a, Adgrl4, Isca1, Ca3, Tollip, Tagln2, Npdc1, Lrif1, Clcn3, Tjp2, Bbc3, Gemin8, Rbms1, Nup153,
Lrrfip1, Ano6, Adhfe1, Cd300c2, Dhrs3, Cln5, Rps5, Slc2a2, Apoc2, Rell1, Hdac2, Tpr, Mtmr6, Sgcb, Btg2, Lrrc8c, Hmgcs2, Sh3glb1, Igg-2a, Nras, Ugt2b34l1, Perp, Prkx, Gstm7, Mgmt,
Gucy1b2, Oas1a, Rab11a, Myo5b, Rnf11l2, Ak2, Gjd3, Cnn3, Macrod2, Apmap, Cdh13, Sult1c2a, SCPRO2, Pcdh17, Mup4l1, Sh3d19, Prtg, Aen, Apoa4, Foxh1, Micall2, Ajuba, Traf4, Cd300a, Golt1a,
Elovl5, Rab35, Chd1l, Gstz1, RT1-CE5, Uba7, Tlcd1, Cygb, Tmem43, Uri1, Tceal9, Oasl2, Pnpla3, Sh3yl1, LOC102550246, Ccdc68, LOC501038, Ralgapa1, Trib3, Odc1, Slc22a30, Dbndd2, Pomk, Igfbp6, Ctsl,
Slc39a8, Tox3, Mmp14, Hace1, Wfdc21, Map1lc3a, Setd4, Abhd14a, Cry1, Lin7a, Arhgap21, Aldh1a7, Cyp26a1, ZFP750, Lrp5, Birc2, Gucy2c, Kifc3, Pik3ap1, Dst, Nr3c1, Sowahc, Apon, Acbd4, Trio,
Slc8a1, Cdk12, Cd200, Nabp1, Dspp, Sectm1b, Fbn1, Clcn6, Jam3, Arpp19, Igf2r, Hsd17b6, Ptpn21, Sqle, Fyn, Vxn, Cdyl2, Spsb1, Abca8, Epcam, Pm20d2, Fn3k, Dcxr, Cav2, Otub2,
Nfkb1, Tjp3, Impa2, Pdlim1, Olr1, Cdc42ep1, Cast, Tjp1, Krt18, C1h19orf33, Slc66a3, Palm2akap2, Dpysl2, Prss8, Zfp703, Ywhaq-ps1, Ttpa, Selenop, Fahd1, Tor3a, Tceal1, Tmem132a, Ifnar1, Srpk1, Cryab,
Cd276, Hao2, Obp3, Zfp275, Adam11, Nox4, Paqr8, Trim24, Ppp3r1, Pmm1, GM20498, Cyp4f17, Lbp, Gas5, Lgals3, Khk, Aadac, Cdc42se1, Tmem144, Spc24, PRSS43, Insyn1, Cebpg, Aldoa, Extl1,
Itgav, Rfx5, Prlr, N4bp1, Lama5, Hycc2, Xdh, Sord, Abhd4, Mims2, Csrp1, Ablim3, Minpp1, Slc9a9, Otc, Hsd17b2, Lrp10, Cttnbp2nl, Plekhh1, Sptbn1, Nagk, Acsl5, Scn1b, Gstm3, Egr2, Lyve1,
Med15, Lpl, Ocln, Eif3g, Dap, Plaat3, LOC100910424, Scarb1, B4galt5, Snx18, Nab2, Slc13a5, Nudt16, Fzd1, Casp12, Hsdl2, Awat1, Stab2, Acsm5, LOC102554026, Dop1b, Gmnn, Meox2, Arhgap18, Fzr1,
Pik3c3, Mybl1, Enpp4, Shmt2, Cd63, Actg1, Fhl2, Glyctk, S100a10, Usp18, Smarca2, Atp5if1, Rnf169, L3hypdh, Hmgcr, Slc25a48, Pdgfa, Papss2, Smim22, Flvcr2, Hpca, Polr1c, Nek6, Bcl2l1, Smim14,
Zkscan1, Ppp1r12a, Junb, Tnfrsf12a, Abcg8, Il6st, Neurl3, Ttc7b, Pkia, Igll2, Gckr, Slc45a3, Asl, LOC100366216, Cyp17a1, Zdhhc23, Cyp2t1, Tsc22d1, Stc1, Trmt10b, Myh10, Cyp2f4, Shtn1, Ppif, Rnd1,
Zfp609, Nr1d1, Fxyd5, Stk24, Dhrs7b, Atp9a, Id1, Ephx1, Csf1, Skap2, Agfg1, Serpina4, Mex3c, Adipor2, Sdc2, Cryz, Ccdc6, Kdelr3, Ctsd, Anxa4, Limk2, Lamc1, Dus1l, LOC100912602, Atp6v1c1,
Spsb4, Mdh1, Apol7a, Mdm2, Rprm, Slc43a1, Tgif1, Icam1, Frmd6, Adam8, Wwc1, Wdr43, Ildr2, Tbl1xr1, Col18a1, Slco1a6, Hapln3, Ndc1, Reep5, Ivd, Cnksr3, Dsg2, Stau2, Ppm1l, Polr3g,
Tsc22d2, Pak1ip1, Akap13, Pctp, Myl9, Srxn1, Gulo, Ikbip, Rab40b, Mtmr7, Mmd2, Wnk1, Scaf11, Meis2, Bmp2k, Celf5, Togaram1, Gdf15, LOC102549726, Slc46a1, Nr2c2ap, Bphl, Pea15, Nfe2l2, Egr1,
Serpinb9, Pvr, Ddb1, Ccnd1, Xiap, Alpl, Sptan1, Mpdz, Igfals, G0s2, Cxcl10, Prkaa1, Fbxo6, Phlda3, Nav2, Bkgd, Serpina6, Pdgfc, Ifngr2, Akr1b15, Krt87, Ltbp1, Pf4, Fam3c, Zbtb42,
Ppp2r2d, Slc34a2, Coq10a, Il1rn, Dennd2d, Lasp1, Ugp2, Agtr1a, Tnfaip3, Slc4a4, Lin54, Enc1, Zdhhc2, Tapbp, Arhgef10l, Mad2l1bp, Igfbp3, Iqgap1, Nt5c3b, Akr7a3, Ifit3, Sec24b, Spink1, Gipc1, Cstf3,
Plce1, F11r, Ghrl, Cd9, Aqp1, Tfcp2l1, Srd5a1, Retreg1, Sstr2, Arl4a, GM13377, Cxcl12, Adss1, Dag1, Plpp6, Fam89a, Nipal2, Pcsk7, Taco1, Zfand5, Bnip3, Spata2L, Trim47, Rcn1, Mfn1,
Srd5a3, Pdha1, Rgs16, Fgf1, Akr1c14, Plekhf2, Inhbe, Cyp4f5, Wdr11, Ppl, Aff4, Arhgef28, Ifi30, Abcc8, Pira2, Akr1c3, Frmpd4, Ccl20, Reln, Smoc1, Rtn4, Capn5, Cd7, Selenon, Pex19,
Twf1, Sptlc2, Ccl5, Comtd1, Zwint, Dpys, Myo1c, Ccdc120, Camsap2, Afm, Tmem140, Qsox1, Ccng1, Cyfip2, Abhd2, Cpd, Hspb1, Tmem150a, Ext1, Hmox1, Col4a5, Pmepa1, Mterf2, Enpp2, Plpp2,
Dcn, LOC102550606, Asxl1, Pabpc1l2a, Pcsk5, Nrcam, Usp43, LOC134484068, Macir, Map4k4, Zmat3, Rhbdf2, Abat, St6galnac3, Cpq, Rpusd3, Ca8, Ptk2b, LOC102552343, Siral2, Thnsl1, Wasl, C5ar1, Ezr, Ccnyl1,
Slc26a1, Tyms, LOC100912449, Smap1, Ttpal, Sorbs3, Osbpl11, Slc2a5, Aadat, Sdc1, Cnpl, Crem, Prickle1, Syncrip, S100a4, Plxna1, Sri, Igf2bp3, Nim1k, Fat1, Rida, Cystm1, Lysmd4, Cenpv, Il10rb,
Sult1e1, Nat8, Nrep, Cabp1, Vps45, Igfbp2, Fbln5, Appl1, Magee1, Apol9a, Ethe1, Lbhd2, Mgll, Brd1, Vamp7, Rhob, Pklr, Slc17a2, Rock2, Gpnmb, Rgs4, Stx2, Olr59, Tmt1b, Mthfd1,
Parp4, Stac3, Polr1d, Gstm4, Mmp15, Cyp8b1, TPRGL, Tek, Cd99, Frmd8, Lin9, Cebpd, Sik1, Tbcel, Ltbp4, Tbc1d8, Arid1b, Aldh1l2, Impdh2, Epb41l5, Tnfrsf21, Tpm2, Popdc2, Slain2, Snx4,
Rhbdd1, Atp6v1d, Secisbp2l, Slc19a2, Acsl1, Agpat3, Slc13a4, Wipi1, Abcc3, Thyn1, Pde4dip, Rpl12, Nfkb2, LOC100911946, Bicd2, Kcnj16, Eef1g, Mvp, Cfap20, Lcn2, Pip4p2, Nucleolin, Kiaa0319l, Eif2ak3, Mettl23,
Btg3, Plin3, Cybb, Qdpr, Slc39a6, Mgat2, Vdac3, Ptms, Mmp12, Acat1, Lamc2, Fam43a, Lysmd2, Jpt2, Smc2, Rcor3, Afp, Kdm2a, Asns, Sulf2, Rpl19, Use1, Tmem184c, St8sia3, Adcy6,
Adra1b, Cidea, MUP8, Cc2d1b, Mat2b, Synpo2, Ubl3, Ppp2ca, Atg16l2, Slbp, Bbox1, Aqp8, Mvk, Nr4a1, Ppp1r3b, Il33, Xcl1, Slc48a1, Sik2, Plcxd2
